# PPARA KO MOUSE GSE6864 CREEDSID GENE 981 DOWN

Organism: Mus musculus (genes given as human orthologs)
Source: ChEA3 benchmark signatures
Content: genes that go down after a single transcription factor is knocked out, knocked down or overexpressed (GEO study)

Genes (209):
RPL26, SLC7A7, RAB9A, RPS25, NEAT1, HSPA5, DDX17, CD52, PSMB8, CCL5, ACO1, SRSF1, RPS17, SLC27A4, ARG2, HSD17B11, SRGN, BPNT1, TREH, ALDOB, RPL36A, LAP3, CDA, ABHD6, ACTG1,
RAB30, CYB5R3, EEF1B2, SEC14L2, ADH1A, ZBED5, JCHAIN, RPL35A, PRXL2A, RPS20, EIF4A2, OGDH, AQP1, SLC27A2, MMP7, HSD17B4, DNASE1, CD74, CD36, PLIN2, RPL28, TM4SF4, SCP2, SOD1, GPX2,
RPS29, TPT1, RPL7, SEPHS2, PRSS2, CELA3B, SLC2A2, RPLP2, CTNNB1, EPHX2, GLO1, FABP2, STT3B, ECH1, GDPD3, ALDH3A2, PAPSS2, RPL10, SACM1L, AZIN1, SFXN1, RETSAT, RBP2, PANK3, EEF1A1,
ENPP3, PRDX1, CTRB1, ERBB3, RPL10A, RPL13, ATP5MF, HADHB, FABP1, HSPD1, KLF5, PPIA, ADA, ADIPOR2, CPT2, RHOB, CAT, AHCYL2, KDELR2, SUSD2, HSP90B1, RPL27A, HADHA, COX5A, EIF4A1,
GZMB, SLC13A2, CYCS, RPS28, CHDH, ADTRP, RPL12, GPX1, FBP1, TM9SF2, RNASE4, MGST1, STARD4, RAB1A, MS4A10, GZMA, CBR1, ACAD11, ETFA, RPS15, CLDN15, ECI1, HMGCS2, ABHD17A, ECI2,
PDCL3, RPL39, UGT1A10, ACE, EGLN3, SELENOP, MPTX1, SLC2A5, RPS23, MDH1, ABCD3, CD24, HSPA8, IGKJ1, ETFB, KCTD12, NPTN, ATP5PF, RFK, ABHD3, DBP, PIGR, SLC25A15, MYH9, MME,
CALR, REG4, CASP6, CLCA3P, ITLN1, RPLP0, PRR15, ACADL, CASP7, NFE2L2, IDH1, ANPEP, RPL23A, SCIN, ME1, ACADVL, RPS7, PABPC1, ACOX1, PNLIPRP2, FUT8, FMO5, MAOA, CHCHD2, XDH,
VNN1, DBI, ERO1A, CST3, RPL19, ASPA, ETFDH, ACAA2, CROT, IMPA1, MDH2, PTPRC, DEFA5, SUCLG1, AADAC, SCO2, PGAM1, PTGR1, ALDH1B1, FBP2, LPGAT1, PRSS3P1, ACOT8, ACTG2, SLC25A20,
RPS15A, RPS2, POR, SERP1, SLC5A1, DHRS4, PSME2, CREB3L3, DEFA4
